# LRAT

Organism: Homo sapiens
Source: Harmonizome dataset LINCS L1000 CMAP CRISPR Knockout Consensus Signatures
Set type: gene perturbation
Association: gene-gene associations by differential expression of gene A following perturbation of gene B
Measurement: gene expression by L1000 assay

lecithin retinol acyltransferase (phosphatidylcholine--retinol O-acyltransferase). The protein encoded by this gene localizes to the endoplasmic reticulum, where it catalyzes the esterification of all-trans-retinol into all-trans-retinyl ester. This reaction is an important step in vitamin A metabolism in the visual system. Mutations in this gene have been associated with early-onset severe retinal dystrophy and Leber congenital amaurosis 14. Alternative splicing results in multiple transcript variants. [provided by RefSeq, Aug 2014] (NCBI Entrez Gene Database, 9227)

Increased expression (250):
RPS4Y1 EIF1AY KDM5D LXN DDX11 C7 CYBA NEBL EIF5A PUF60 TMEM100 ATP1A2 CLU TCIM GPM6B PTPRN2 TSPAN13 RARRES1 NRCAM MSMB TIMP4 DHRS3 AKAP12 ID3 CFI
MCAM MDK DDX3Y CDO1 IL33 CXCL12 HEY1 NPY1R STK10 ITM2C S100B SRPX ARID4A CFH RELN NRN1 ST6GAL1 PMP2 GPX3 LEPR MME JPT1 ID1 ACKR3 EEF1D
MUC5AC PSAP ALDH1A3 CPS1 CSRP2 TFPI KHDRBS3 MT1H FABP5 LCP1 S100P CHCHD7 SLPI PLA2G2A PTCH1 POU2AF1 PFKFB3 CFD ABCA8 RARRES2 SERPINE2 CLDN5 UCHL1 FABP4 IFI16
PROM1 PCNA FGFR1 VWF LGALS3BP IFITM1 BAALC MT1HL1 ADIRF ROBO1 SORD SERPINB6 NEFH FRZB WLS PRKAR2B GLUL PSCA CDC42EP4 RBBP4 CYP3A5 CEACAM5 PSMB8 UBE2J1 CHRDL1
SLC4A4 KRT13 SEMA5A BPHL FOXF1 FGF13 CRK CXCL6 IMPDH2 LTF PIP5K1B EFEMP1 PLP1 FKBP11 LAMB1 TRH ASRGL1 SORBS1 OPHN1 HNRNPL DDAH2 MSX1 F3 IFITM3 GPX1
SPARC AZGP1 ETFB CANT1 NR2F1 LMO2 DKK3 SST NPIPB3 MT1G SEL1L3 EHD3 AQP1 GYPC SYBU NUDT4 SLC25A46 CHEK2 LPAR6 HMGA1 CDH5 LAMA4 HAMP RND3 SEMA3F
SPON1 DHRS9 TGM2 CXCL1 TFF1 NDRG4 PCK1 SERPINB4 SLC25A37 FZD10 CH25H FBLN5 EPHB2 ZC2HC1A AQP3 LANCL1 CDKN1C TMEM35A BMP6 ALDH5A1 TRIM22 TCEAL2 C8orf33 UBE2S ATP10B
LYPD1 RPL14 NHP2 PGLS DENND3 USP9Y ICAM2 CCDC85B FMO2 USP6NL DCHS1 CASP2 MAOA CYTL1 CNOT4 CUTA ABHD2 NRIP3 SLC2A10 CD81 BMP2 LGALS13 C1S AOX1 SKAP2
H1-10 PLCG2 UFM1 TUBB2A SRI ARPC1B PCGF2 LBH SP110 MBOAT7 SLCO2A1 HSD11B1 HCLS1 MYH10 GSTK1 THSD7A CDH2 TTTY15 EIF5 ERAP2 CFHR2 ASTN2 CNTN1 MLPH MT2A
ATF5 G0S2 TAC1 LASP1 C1R SPCS3 XPNPEP1 MZB1 RNASET2 HS3ST1 FHL1 HEATR1 ATP2A3 COG7 NCALD SERPINA3 BBLN BAX HSPA12A PID1 SRPX2 SPARCL1 PRKD1 TMEM47 PTGDS

Decreased expression (249):
XIC, POSTN, CLPX, MICAL2, AREG, EREG, F13A1, ANKRD10, MFAP5, WT1, TMEM158, ENPP1, PHACTR2, BEX3, CPVL, DDAH1, CD9, LGALS2, CXCL10, ASPN, PDGFC, AMIGO2, COL5A2, DKK1, HOXC6,
MELK, CXCL9, RAD23B, LRRC15, ANXA4, EPCAM, DAPK1, MAP7, NPM3, RNASE1, TFEC, CGRRF1, SMC1A, HOXC10, COL11A1, SVIL, VTCN1, PLS3, COMP, NVL, TPSAB1, NEAT1, SLC38A1, NPTN, MIR22HG,
PKM, EIF1AX, COL10A1, RRS1, COL6A3, RTN2, YAP1, GLS, HIC2, DLK1, BIRC2, ALB, C2CD5, ECT2, USP13, COL5A1, SKP2, GATA6, ACTA1, CADM1, DEPTOR, CLEC5A, PLA2G4A, ATP11B, FN1,
SOCS5, MAPK6, APOBEC3B, KRT17, ZNF395, SGPP1, SLC31A2, KDM6A, DEGS1, CDC45, MAPKAPK5, ENC1, TES, SLC25A24, ETNK1, RNF128, FNBP1, TNFAIP6, SPTSSA, KRT81, TIMP3, MB, CXCL11, STAG2, SPINK2,
RNF115, SGMS1, NBPF10, LMNA, DDX21, VEGFC, APOB, SERPINA1, AFP, SEC23A, DMXL2, PDE4DIP, NEDD4, H1-2, CCNA2, KRT18, PEG3, PMM2, COL15A1, TNNI2, PCP4, FMO5, PAWR, RNF6, CKM,
CEL, EML4, APOH, TG, PLAU, KRAS, SYT1, RAD51AP1, CST6, GPR183, MYL1, SLC7A7, DPYD, PMP22, REEP5, STK26, RP2, MERTK, AHSG, HACD1, MYH2, CTSV, THBS2, SLC16A1, IGFBP1,
PHLDA2, IL32, PERP, NHS, CD84, MAPK1, TTN, FST, TUFT1, MS4A3, FOXE1, UBE3C, NOTCH2, MMP11, RAB32, CTSK, KRT7, CCL8, KIF5B, PPFIA1, CLDN1, MAPKBP1, AGAP1, SDC2, THPO,
LAMP2, PPP2CB, MARCHF6, KMT5B, TACSTD2, LAPTM4B, NECTIN3, PTK7, TRMT11, GPATCH2, PRR16, SEC24D, MAP4K5, ADAM10, NOTCH2NLA, KLHL41, DDX3X, GAS1, PPL, CCDC92, TGFBR2, PIAS1, SHTN1, HOMER3, EDEM3,
SLC36A1, SCGB1D2, PLEKHM1, F5, STRN3, MYL2, TPP2, BIK, CD164, RECQL, SCARB2, MMP14, MTCL1, SLC7A8, PTTG1IP, CTNND1, SLC3A1, NRGN, CPB1, ATP13A3, SLC17A3, LAMC1, DLG1, SDC4, PDE8A,
SERPINH1, EFHC2, KCTD9, SOAT1, MYL11, CAPN2, CCR7, MED17, RAB38, IGSF1, VPS13C, PBK, EGR2, EMP1, TNFRSF12A, SIRT3, UBA1, AP1AR, MMP2, PHTF2, CREB1, CERS2, MAN2A1, CHI3L1

Link: https://ncbi.nlm.nih.gov/gene/9227
